LJP008 MCF7 24H-entinostat-0.12
Homo sapiens, Enrichr library LINCS L1000 Chem Pert

Set type: genes differentially expressed after treatment with a drug or compound
Resource: https://clue.io/

Up-regulated or higher (26):
TFPI PLIN2 DDX17 SLC11A2 HLA-DQA1 PAM SQSTM1 SCPEP1 STK26 PTN APOD GDF15 TNC TRIM2 VWA5A RAB21 FOS TGFBR3 KYNU KLHL21 ADRB2 EFNB2 DEPP1 AKAP12 RNF128
CGA

Down-regulated or lower (31):
- AGTR1 (angiotensin II receptor type 1)
- ALDH2 (aldehyde dehydrogenase 2 family member)
- ANXA4 (annexin A4)
- ATXN1 (ataxin 1)
- BAX (BCL2 associated X, apoptosis regulator)
- BICD1 (BICD cargo adaptor 1)
- BPHL (biphenyl hydrolase like)
- CCDC92 (coiled-coil domain containing 92)
- CLEC11A (C-type lectin domain containing 11A)
- CLIC5 (CLIC family member 5)
- DDX3Y (DEAD-box helicase 3 Y-linked)
- DEPTOR (DEP domain containing MTOR interacting protein)
- DSP (desmoplakin)
- EFHD1 (EF-hand domain family member D1)
- EIF1AY (eukaryotic translation initiation factor 1A Y-linked)
- FGB (fibrinogen beta chain)
- HEBP2 (heme binding protein 2)
- IGFBP2 (insulin like growth factor binding protein 2)
- IGHM (immunoglobulin heavy constant mu)
- KCTD12 (potassium channel tetramerization domain containing 12)
- KRCC1 (lysine rich coiled-coil 1)
- MICAL2 (microtubule associated monooxygenase, calponin and LIM domain containing 2)
- MUC5B (mucin 5B, oligomeric mucus/gel-forming)
- MYBL1 (MYB proto-oncogene like 1)
- MYO5C (myosin VC)
- NPDC1 (neural proliferation, differentiation and control 1)
- PXMP2 (peroxisomal membrane protein 2)
- RNH1 (ribonuclease/angiogenin inhibitor 1)
- SERPINA1 (serpin family A member 1)
- SERPINA5 (serpin family A member 5)
- VCAN (versican)
